BRD-K84937637_A-275_VCAP_24.0_h_10.0_um
Homo sapiens, Harmonizome dataset LINCS L1000 CMAP Signatures of Differentially Expressed Genes for Small Molecules

Set type: small molecule perturbation
Association: gene-small molecule associations by differential expression of gene following small molecule perturbation
Measurement: gene expression by L1000 assay

Increased expression (123):
PLPP3, WEE1, CILP, RASGRP1, PEG3, EFEMP1, FXYD6, IL17RB, GREM1, MYO6, JUN, STK38L, SOX4, SERPINA1, TOX, GADD45B, COL11A1, TCF7L2, WSB1, AZIN1, VAMP1, XIST, AHR, MME, MMP9,
COL5A2, EGR1, IL1R1, NRCAM, LGALS1, ATF3, EZR, CHST1, CCL2, IGF2BP3, WLS, EIF5, CD200, BEX1, CA2, THBS2, IRF6, RGCC, JMJD6, GAGE3, ROBO1, SERPINB9, HOXA5, ARID4B, EPAS1,
IL32, ADH1B, TUBB2A, WIPF1, NRIP1, IFI27, CADM1, MDFIC, COL4A5, ADD3, PALLD, SOX9, PAPSS2, PEG10, KLHDC10, RFTN1, CDC42BPA, SULF1, TRPS1, RNF128, PON3, QPCT, ENAH, CEP15, EPB41L3,
ITM2C, EFHD1, WASHC4, RGS16, LMO3, CD52, COL3A1, TF, 1060P11.3, FN1, GATA3, SNAI2, SGK1, ZFP36, TFAP2B, PDGFRA, PLAU, SKAP2, CHST15, DPYD, STX1A, PTGER4, ADM, SPINK1, IGFBP5,
SH3BP5, PELI1, ALB, CCN1, BGN, IGHM, UBR2, RCBTB2, MGP, COL5A1, PHLDA2, ATP6V1D, GYPC, SWAP70, TNFAIP3, DEPP1, CHI3L1, ZNF451, ACAA1, MAN1A1, ASPN, ICAM1, CD44

Decreased expression (162):
ABCC4, ACSL3, ADIRF, AGR2, AHCY, AHNAK2, AKT1, AMD1, ANP32B, AP2M1, APEX1, APLP2, AQP3, ATF5, ATP1B3, ATP5MC2, ATP5MC3, ATP6AP1, B3GNT1, BASP1, BDH1, BIRC5, CA12, CAPZA2, CCDC92,
CCNA2, CCNB2, CCNE2, CD81, CDC25B, CENPA, COQ2, COX5A, COX7B, CSK, CST3, CTSL, DAG1, DDRGK1, DDX3Y, DEFB1, DKC1, DLD, EBNA1BP2, EBP, EIF1AY, EIF4EBP1, EIF5A, F3, FABP5,
FASN, FASTKD5, FCGRT, FEN1, FOLR1, FXYD3, GNE, H2AZ1, HADH, HIGD2A, HOXA10, HS3ST1, HSPA8, IMPA2, IMPDH2, IRAK1, ITGB1BP1, ITGB5, JPT2, JTB, KANK2, KAZN, KDELR2, KDM5D, KEAP1,
LAMC1, LIG1, LSM4, LSM5, LYPLA1, LYSET, MAGED1, MCM2, MGAT4B, MRPS16, MSLN, MSMB, MTHFD2, MYC, NEFH, NETO2, NKX3-1, NME1, NME4, NOP56, NPY, NRN1, NSDHL, NUP62, ODC1,
PCBD1, PCCB, PCLAF, PCNA, PDIA6, PEBP1, PI3, PLAT, PLCB4, PLK1, POLD2, PPA2, PRDX4, RBCK1, RCN2, RPN2, RPS27L, SACS, SCD, SDHC, SFPQ, SHLD2, SIGMAR1, SLC25A5, SLC39A4,
SLC6A14, SLC7A1, SLIRP, SLPI, SMC4, SMS, SNRPB, SORD, SPDEF, SPG21, SSR4, STEAP1, STMN1, STOML2, SYNGR2, TBL1X, TCN1, TECR, TFF1, TIMM9, TM4SF1, TMCO1, TMED3, TMEM97, TMX4,
TP53, TPD52L1, TPM1, TRIM28, TUBB, TYMS, UAP1, UBE2C, UBE3C, UQCRFS1, URI1, VCP
